Set: FZD7 knockdown 96h PC3
Species: Homo sapiens
Database: Enrichr library L1000 Kinase and GPCR Perturbations
Set type: genes differentially expressed after knockdown, knockout, mutation or overexpression of the named gene
Resource: https://clue.io/

Up-regulated or higher (300):
MOCS3, SYT12, ENTPD3, GGA3, TCF12, CCL2, ACVR1, SMIM14, ABHD8, DHX34, ASB6, C5, NUP88, HLA-C, PFDN1, RABEP2, PRKN, RPA4, TRIM36, USP5, NAIP, FGF12, ZNF675, C3orf36, SREBF2,
AGRN, MVK, GGA1, PHF3, ZNF580, WWC2, CCHCR1, CHRNB4, IL21, DSTYK, NPY4R, IQSEC3, CCL27, HOXB9, LOC220077, SMPDL3B, NBPF10, FETUB, LRRC37A3, SLC8A1, GUCY1A2, MLF2, SSTR5, LOC100127886, CCT5,
CLUL1, KRTAP4-7, SLC6A16, ACAP2, RNF19B, BBS7, RGS12, ICAM1, ZNF358, GRM5, KIAA0319L, TRIM3, GP6, WIPI1, MEP1B, CDY1, AQP2, KIF25-AS1, CLDN1, GABARAPL3, DYRK3, PKP4, DHRS2, NRXN1, UNC93A,
PKD1P1, FMO6P, CSTPP1, HMGCL, CHD3, RAN, NAP1L2, PTGER1, CD52, SLC35H1, SYNGR4, SND1-IT1, ZPBP, LARP6, TAS2R7, CES1, CRYGB, NRBP1, BHMT2, ZNF747, GATC, ERI3, TIMP1, KPTN, OR2F2,
NTRK3, SMIM2, TMEM41B, GPM6B, PCDHA2, RPS6KA2, AAK1, CACNB2, CRAT, RARS2, CCDC71, CEP290, BNIP2, FSCN2, LOC100131510, IFT54, MUC1, C1orf116, RTL8C, GJA1, DMBT1, CD55, MBL1P, HP, EXOC7,
BRSK2, CAPG, KLF17P1, OTUB1, RNASEH2B, TEX13A, ADRA2C, KCNG1, SOHLH2, SAYSD1, CEP250, HBP1, TRPV5, SLC4A5, RXFP3, GYPE, SNPH, ZNF280B, KLKB1, ZBTB22, INTS8, MEGF9, FRMD4B, SLC25A31, FDXR,
PLAGL2, CCDC70, TTTY15, RMC1, ZNF365, RNF122, MAGEB1, KIF5A, GSC2, NEUROG1, GPR68, CCDC181, TOX3, NDRG4, CLOCK, ST6GALNAC5, IRF3, VPS53, APOA1, FCGR1BP, CEP164, LTBP2, SNCG, EPB41, EIF4EBP2,
ZNF189, LINC03124, AVP, UBAP2L, HLCS, RNF8, SORCS3, KLK3, SUPT7L, CERNA1, WIZ, INPPL1, HSD17B6, MCF2L2, TJP3, TMEM158, CATR1, ACADVL, TRAF1, IKBKB, SLC12A6, NABP1, MORC1, TNNT1, RNF185,
TOLLIP, CAPZB, GFPT2, PRSS21, MED31, NCAM2, CSNK1G1, PHLDA3, GRB10, RAB5B, LY96, MRAS, RUNX1, THTPA, ABCC10, SLC38A1, FYN, MED15, PSG1, RAVER2, IGKV1D-8, SLC9A7, CEP162, SCGB1A1, EPS15L1,
DAB1, MINK1, HPR, TEX28, PKDREJ, TAAR2, MICU1, SLC18A2, HCG4, CACNB3, ZNF157, TNIP3, NIPBL, LINC00597, PCDHB6, ARL14, NLGN4X, CPNE6, NFKBIL1, KLRC3, IL20RA, PRPF31, PIP5K1C, LINC00115, RPRD1A,
GPR132, SOCS7, FCGR2A, SOX30, DDX25, GBA1LP, PANX1, LINC00837, KLHL36, PROC, KIF26B, ROBO4, TYRO3, SCN11A, SPATA31C2, E2F3, MRPL13, FBXO4, ZNF771, CSF2, FGF8, AP5Z1, KRT8, FAM89B, MOS,
PRKDC, ZNF576, EEF1A2, IGKV1-5, CDK2AP2, B3GALT4, FZD5, FAM224A, HNF4G, TUBA4A, DCTN1, TAOK2, CMTR1, SGK1, ZNF674, DNAH17, OR7C1, KCTD17, STAU2, CSNK1D, CYP2F1, ABCC1, MTX2, MPZ, LRRTM4

Down-regulated or lower (300):
DCLRE1C, RFC5, PRDM13, CSNK1G2, PPM1B, GLI1, MRPS28, CDH4, CMKLR2, CDC6, ZMYM5, MOSPD2, BBS4, POLM, SSR3, ATIC, LILRB3, ZIC4, CHAF1B, PSPN, ZNF254, MAD2L1, NCOR1, KPNA3, SEPTIN6,
TTC12, C14ORF56, ATXN7L1, CIAPIN1, EEF1AKMT2, KL, ZNF207, GPR135, VAV1, TSR1, HAVCR1, CCDC28B, VN1R1, RHOC, RPS15, MRPL4, STAT5B, PRKRIP1, HNRNPA1, LILRA2, SRRM1, IFT56, TM9SF3, MLL4, HJURP,
GLP1R, DONSON, KIF2A, AKAP9, THUMPD2, GRIK2, DCP2, TRAIP, CLCN1, LDHB, BCORL1, CAPN11, HSD17B1, ATP5MC2, PSMC2, LRPPRC, PIK3C3, HNRNPDL, MEAF6, FASTKD2, COPS5, LHX1, PWAR5, TTK, FBP2,
TARDBP, ZNF174, ARFGAP1, CCT6B, DHX15, AATF, AASS, TFDP1, VPS13C, LRP4, LAP3, BRCA1, SUMO1, POLR2C, IGFALS, SYDE1, HUS1, NELL1, ESRRG, PPP2R5C, RFC3, IPO7, KIF15, LARS1, SRSF1,
NME1, DNM1L, MIS18A, BUB3, EXOSC2, CDC123, COA1, PPP1R3D, SMO, KSR1, COPS8, CENPI, CENPT, FANCA, RPL37A, ARHGEF17, XRCC4, CDCA3, POP1, KIF25, WDR4, RAB1A, GABRG3, MRM1, SPC25,
ZMYND10, PCDHGA8, YY1AP1, ACSL1, EIF5A2, EXPH5, RFC1, GTF2F2, EXT2, MLYCD, BIN1, ITGAE, PROSER1, CLCNKB, ERP44, WRAP53, RPS8, BARD1, MZT2A, FOXN3, PADI1, RPS9, RRM2, ZNF839, FAM76A,
NME7, RECQL5, NEDD4L, SUZ12, GNPDA1, AKIRIN2-AS1, EEF1AKMT3, RFWD3, NIF3L1, LOXL2, RPGRIP1L, RPL7, LFNG, NACA2, CYP20A1, FAHD2A, L2HGDH, ZP2, DDX47, IGHMBP2, NAA35, H2BC3, HLA-DMB, CHD7, TIMM10B,
GSPT2, ALDH7A1, DERA, TMEM97, ZBTB5, MAP3K14, LRRC75B, KAT8, CEP97, GHSR, ZWINT, SCRN3, POLR1E, SUN1, CNOT1, TGDS, NT5DC2, CINP, POLR3K, PHLPP1, TFPI2, NDUFA9, NAALAD2, ZCCHC8, SYNPO2L,
SNRPB2, MFAP3, PCBP1, QTGAL, MED17, NPHS1, RWDD1, LGALS14, METTL13, PF4, PIERCE1, GTF2A1, BLZF1, KCNQ1DN, SNX29P2, ELOC, WDHD1, FIRRM, USP13, GAS1, ZNF471, CCDC86, CRCP, WNT10B, NCOA2,
LEPR, PLA2G12A, NCBP1, MAP6D1, ZNF263, ACSL6, XPNPEP3, MRPL46, REV1, CEP350, RFXAP, MANEA, SRRT, PCMT1, UBE3A, H4C13, EIF2B4, SPPL2B, OGN, MFAP4, CAMK4, PGP, SLC1A2, ZNF557, DEPDC5,
RAD51B, NPHS2, PYGO1, PRPF40A, JPT2, NDUFAF5, TNFRSF25, SLC30A5, NOS2, RABL6, GOLGA1, SMAD9, PPCDC, THYN1, ARHGAP11A, COLQ, TIA1, LONP1, ZCCHC4, FAM163A, ZNF480, LOC100294145, PKMYT1, PLGRKT, UQCRC2,
PLK4, GOLGA2P5, MYO19, RPS16, TUBGCP5, NSMCE4A, USP9Y, ZNF3, MRC2, ALDH1L1, ASB7, NSUN5P2, TXLNG, PARPBP, H2BC11, TMEM120B, XRCC5, MLC1, ABCD2, KLHL29, AFG2B, NUP188, EREG, CTAGE9, CCDC25
